# Orphenadrine

Organism: Homo sapiens
Source: Enrichr library LINCS L1000 Chem Pert Consensus Sigs
Set type: genes differentially expressed after treatment with a drug or compound
Resource: https://maayanlab.cloud/sigcom-lincs/#/Download

Up-regulated or higher (245):
ACACA, ACTC1, ACTN1, ACTR2, AKAP11, AKT3, ALCAM, ANGPT1, ANKRD17, ANP32A, ANP32E, APOBEC3B, AR, ARL6IP5, ASPM, AUTS2, BASP1, BCHE, BPTF, BUB1, CALD1, CALML3, CCDC88A, CCL19, CCL5,
CCN3, CCNA2, CCNB2, CD81, CD84, CD8A, CD9, CDC50A, CELSR1, CEP55, CETN2, CKAP4, CKB, CLCA2, CLIC4, COBLL1, COCH, COG7, COL4A3, COL4A5, COL4A6, CORO1C, CRYBG1, CSTA, CTBS,
CTNND1, CTSD, CTSZ, CXCL10, CXCL11, CXCL13, CXCL9, CYP1B1, DDX3Y, DHTKD1, DLD, DMXL1, DNM1L, DPYD, DPYSL2, DSC3, DSP, EFHD2, EIF1AY, EIF4G1, EIF4G3, ENC1, ENO2, ENPP2, EPB41L2,
ETV1, FADS2, FGL2, FGR, FHL1, FHOD3, FLI1, FLNA, FN1, FXYD3, FXYD6, G3BP1, GALNT14, GALNT3, GBP1, GCLC, GLUD2, GNAI1, GNAS, GPNMB, GPSM2, GSTA4, GZMA, GZMB, GZMH,
HACD1, HAS2, HDAC4, HDGFL3, HES1, HLA-DPA1, HLF, HMGCS1, HNRNPH3, HSD17B12, ID4, IDI1, IFI16, IKZF1, IL13RA2, ITGA8, ITGAE, ITPR1, KANK2, KCNN2, KCNN4, KCTD12, KDM5D, KIF11, KIF14,
KIF20A, KLK2, KLK3, KRT13, KRT14, KRT15, KRT5, KRT6A, LDOC1, LPIN1, LPP, LRP5, LSS, LYST, MAP4K5, MAP7, MAPKAPK5, MARCKS, MEF2C, MEIS2, MICALL1, MIS18BP1, MLLT3, MMP12, MS4A1,
MSMB, MYB, NCOR1, NDFIP1, NEK7, NFIC, NKX3-1, NME4, NNT, NOTCH1, NOTCH2, NPC2, NPR3, NR2F1, NR2F2, NRP1, PALLD, PARD3, PARP8, PAX5, PBX3, PCF11, PCP4, PDE10A, PDZRN3,
PFKP, PFN2, PGAM1, PIK3R1, PITX1, PKD2, PKP1, PLCB1, PLD3, PRKCA, PSIP1, PSME4, PTGER4, RDH11, RIN2, RIT1, RNF130, RNF43, RNH1, RPS4Y1, RRS1, S100A2, S100A8, SERPINB2, SERPINE2,
SLC14A1, SLC15A2, SLC22A3, SLC2A5, SLC39A6, SLC47A1, SMC4, SNTB1, SPARC, SPART, SPEN, SPOCK1, SPP1, SPRY2, SRC, SSH1, STK26, SULF1, SVIL, SYPL1, TACSTD2, TARBP1, TARP, TCTA, TGM2,
TJP2, TLK2, TLR4, TMEM158, TNC, TOP2A, TOR1AIP1, TP63, TRAPPC8, TRMT11, TTF2, UPF2, USP34, USP9Y, WASHC4, YBX3, YME1L1, ZNF185, ZNF750, ZNHIT6

Down-regulated or lower (246):
ABCA8 ABCC3 ABCG2 ABLIM1 ACAA2 ACSL5 ADAMTS5 ADAP2 ADGRL4 ADIRF AKAP12 AKR1B10 ALB ALOX5 ANK2 ANXA4 AREG ASNS ASPN ASS1 ATF3 BABAM1 BCAS1 BIN1 BTBD3
BTG2 C3 C3AR1 CA12 CA2 CASP10 CASP2 CCL20 CD163 CD55 CDKN1A CDKN1C CFD CFH CFI CHAC1 CHI3L1 CIB2 CLC CLDN5 CLEC3B CLIC1 CLIC5 CLTB COBL
COMMD4 COX4I1 COX7C CPT1A CRABP1 CREM CRK CTSE CXCL14 CXCL5 CXCL8 CYBA CYTIP DAXX DDIT4 DEFB1 DHRS3 DLC1 DNAJA3 DOCK9 DUSP5 ECI2 ECM2 EEF1A2 EGLN3
EIF2S3 EIF3G EIF5A ENPEP EPHX1 EPS8L3 ERGIC3 EZR F2RL1 FABP4 FBXO2 FCGBP FGB FKBP1B FOXO1 FRZB GAL GALNT6 GAP43 GDF15 GJA4 GPRC5B GPX4 GRAMD1C GULP1
HAL HAMP HBB HMOX1 HSBP1 HSD17B2 HSPA1A IFI6 IGBP1 IGF1 IL17RB IL1R1 IL32 INHBB ISG15 ISYNA1 ITIH5 ITPR3 KCNJ2 KRT8 LAGE3 LGALS4 LIF LPL LSM5
LYVE1 MAB21L2 MAF MAOB MAP1LC3B MARCKSL1 MBTPS1 MDK MFAP5 MGLL MMD MPST MRPS16 MSX1 MT1E MT1F MT1G MT1H MT1HL1 MT1M MT1X MT2A MT3 MTUS1 MUC13
MXRA5 NAT1 NDUFV2 NEDD9 NES NLGN4X NNMT NPTX2 NQO1 NR2F6 NSFL1C NUTF2 OASL OPHN1 OSBPL3 OXA1L P2RX4 P2RY14 PBLD PCNA PCSK5 PDE1A PDGFD PDZD2 PFKFB3
PFKL PI3 PIK3C2B PLAAT3 PLIN2 PLLP PON2 PPARG PPOX PQBP1 PRDX2 PRG2 PTPRN2 PUDP PXMP2 RASSF2 RBP1 RETREG1 RGCC RGS5 RNASE1 RPS27L RTN2 S100P SAMSN1
SCD5 SCGB1D2 SCGB2A2 SDC4 SELENOP SELENOW SLC12A2 SLC26A3 SLC30A1 SLC38A2 SLC39A14 SLPI SPINK1 SST STEAP3 STMN2 STOM TAC1 TCF25 TCIM TCN1 TCTN2 TF TFF2 TFF3
TFRC THYN1 TM4SF4 TMBIM1 TMSB15A TNFAIP6 TP53I3 TRAPPC2L TSPAN13 TST TUBB2A TUBB2B UCP2 UFD1 UGT2B15 UROD VILL VSIG4 VWF ZDHHC7 ZMAT3
